Organism: Homo sapiens
Source: Enrichr library RummaGEO DrugPerturbations 2025
Set type: genes differentially expressed after treatment with a drug or compound
Resource: https://rummageo.com/

Up-regulated or higher (838):
ABCA1, ABCB4, ABCG2, ABHD13, ABLIM2, ACBD7, ACE, ACTR8, ADARB2, ADGRB2, ADNP2, ADORA2A, ADPRHL1, AFF3, AGAP1, AGAP3, AHCYL2, AK4, ALDH5A1, ALPK1, ALPK3, AMIGO1, AMN, ANGPTL3, ANKRD10,
ANKRD42, ANOS1, ANXA4, ANXA6, AP4S1, APCDD1, APH1B, APOBEC3G, APOL2, APOL6, ARFGEF2, ARGLU1, ARHGEF25, ARHGEF7, ARRB1, ARRDC3, ARSG, ASAP1, ASS1, ATF5, ATF7IP, ATF7IP2, ATG4A, ATM, ATOSA,
ATP10D, ATP1A3, ATP6V1A, ATP8B2, ATXN1L, AVL9, B4GALT1, BACH2, BAZ2A, BBS2, BBS4, BCAR3, BCL11B, BCL2L1, BCORL1, BHLHE40, BICDL1, BLCAP, BLNK, BLTP3A, BLVRA, BMPER, BRD10, BTG1, BTG2,
BTK, BTN2A2, BTN3A1, BTRC, C17orf113, C1D, C3orf52, CABLES1, CACNA2D3, CALCOCO1, CALML6, CARD8, CASD1, CASK, CATSPERD, CBX4, CCDC163, CCDC7, CCDC88C, CCDC93, CCRL2, CD200R1, CD24, CD38, CD52,
CD58, CD79B, CD82, CD84, CD9, CDC42BPA, CDC42BPB, CDC42EP1, CDK13, CDS2, CECR2, CELF1, CEMIP2, CEP104, CEP192, CFAP44, CFAP70, CFLAR, CHFR, CHRDL1, CHST12, CHST2, CHST7, CIAO3, CLEC20A,
CLN5, CLTC, CNFN, CNNM2, COA1, COBL, COG3, COL11A2, COL20A1, COL2A1, COL6A3, COL7A1, COL9A3, COX19, COXFA4L2, CPM, CPT1A, CPT1B, CRACD, CRAMP1, CREG1, CRIM1, CRY1, CRYBG1, CT45A1,
CT45A10, CTIF, CTPS2, CXCR4, CYBRD1, CYSTM1, CYTH2, CYTH3, DACT1, DACT3, DBNL, DCAF12, DCT, DDIT3, DDIT4, DDR1, DDX17, DDX3Y, DECR2, DENND5B, DGKA, DHDDS, DHRS2, DIP2B, DLK2,
DMXL2, DNAAF3, DNAAF9, DNAH10, DNAJB2, DNAJC16, DNMBP, DOCK10, DOCK9, DOK7, DOP1B, DPEP1, DPF1, DPY19L2, DSCAM, DTNBP1, DUSP16, DUSP6, DUSP9, DYNC2I1, DYRK3, EBF1, EDA, EDEM1, EIF2AK1,
ELFN2, ELMO1, ELOVL2, EMC10, EML6, EMP2, ENDOV, ENOSF1, ENPP2, EPG5, EPHX3, ERAP2, ERCC4, ERCC5, ERFL, ERMP1, ERN1, ERO1B, ESM1, ESR1, ESRP1, ETS1, ETV5, EVC2, EXOC8,
EXTL1, F2RL3, FA2H, FAM219B, FAM234B, FAN1, FAXC, FBXL20, FBXL3, FBXL4, FCAR, FCRLA, FER, FERMT2, FLCN, FLII, FLOT1, FLT4, FNBP1, FOXO1, FOXP1, FSD1, FZD7, GADD45A, GAL3ST4,
GARIN5A, GARS1, GAS7, GBP4, GCC1, GCH1, GCSAM, GDF15, GFI1, GFOD1, GFRA1, GK5, GLCCI1, GLMP, GLTP, GNG7, GNL3L, GOLGA1, GOLGA8B, GPER1, GPIHBP1, GPR155, GPR160, GPR162, GPRC5B,
GPRIN1, GPX7, GRAMD1B, GRID1, GRIPAP1, GSDMB, GSK3B, GTF2IRD2B, GTPBP2, GUCY2C, GZMK, H1-0, HABP4, HACE1, HEATR5B, HECA, HERC5, HERPUD1, HEXIM1, HHLA2, HIP1R, HLA-DMA, HLA-DMB, HLA-DOA, HLA-DRA,
HLA-DRB1, HLA-DRB3, HLA-DRB4, HLA-E, HLA-F, HOMEZ, HPS4, HRK, HRNR, HS3ST3B1, HSBP1L1, HUS1, ID4, IER3, IFIT2, IFIT3, IKZF2, IL16, IL17RB, IQSEC1, IRF1, IRF4, ISM1, ITGA4, ITGA6,
ITGBL1, ITPR3, JADE3, JAK1, JDP2, JMY, KANK2, KBTBD11, KBTBD2, KCND1, KCNJ12, KCNJ2, KCNK4, KCNK6, KDM1B, KDM3A, KDM4C, KDM5B, KDM5D, KHNYN, KIAA0040, KIF20B, KIRREL2, KLF12, KLF7,
KLHL12, KLHL24, KLHL6, KLHL7, L3MBTL1, LAIR1, LAIR2, LAMP3, LDLRAD4, LEF1, LGALS8, LGR5, LHX2, LIG4, LMNA, LNX1, LONP2, LPIN2, LRIG1, LRIG2, LRP11, LRRC14B, LRRC26, LRRC37A2, LRRC37B,
LRRC4B, LRRC53, LRRC8D, LYZ, LZTFL1, LZTS2, MAD1L1, MAJIN, MAML2, MAN1A1, MAP1LC3B, MAP3K9, MARCHF3, MARCHF8, MCAM, MCF2L2, MCHR1, MCTP2, MDFI, MDM2, MDM4, MEF2A, METAP1, MFNG, MILR1,
MISP, MKRN3, MLLT10, MLXIP, MMP28, MOB3C, MOK, MOSMO, MPP2, MPP7, MPPED2, MPV17L, MRM2, MRNIP, MSL1, MSL2, MSLN, MT1H, MT1X, MTCL1, MTMR1, MTMR3, MXI1, MYB, MYBL1,
MYH10, MYH3, MYLK, MYO10, MYO5C, N4BP3, NADK2, NAT16, NAV1, NBPF1, NBPF10, NBPF12, NCKAP1L, NCOA3, NCOA7, NEDD4, NEIL1, NEU4, NF1, NFATC4, NFE2L1, NFIA, NFIX, NHLRC1, NHLRC2,
NHLRC3, NHSL1, NIBAN3, NICN1, NKAIN3, NKAIN4, NLK, NLRP11, NLRP4, NOD1, NOTCH2, NPHP3, NPIPB6, NPY, NRN1, NRTN, NSG1, NT5C2, NXN, NXPE3, OAS2, OBSCN, OGT, OPALIN, OPN3,
OPRL1, OPTN, OR13A1, OSBPL1A, OSR2, OTUD3, P2RX7, P4HTM, PABPC1L, PAG1, PARP14, PARP6, PARP9, PBLD, PBXIP1, PCDHA4, PCDHB12, PCDHB14, PCDHGA4, PCDHGA6, PCF11, PCMTD2, PCNX1, PDE1B, PDE4B,
PDGFRA, PDPR, PGBD5, PHACTR3, PHC3, PHF11, PHF21A, PHF21B, PHLDB2, PHYH, PHYHD1, PIGU, PIK3AP1, PIK3CG, PINK1, PLCG1, PLCH2, PLEKHA2, PLEKHA8, PM20D1, PMM1, PMS2, PNKD, PNMA1, PNPLA7,
POLH, POMK, POMT1, POU2AF1, PPM1E, PPP1R15A, PPP1R18, PPP2R2C, PPP4R3A, PRAME, PRB2, PRICKLE4, PRKCI, PRKCZ, PRKRIP1, PRMT2, PROCA1, PRR5, PTEN, PTGDR, PTGER2, PTMS, PTPRE, PTPRF, PTPRU,
PURB, PWWP2A, PXDN, PXK, QRICH2, QRSL1, RAB22A, RAB29, RAB30, RAB3GAP1, RABGAP1, RAG1, RAG2, RALGPS2, RANBP3L, RAP2C, RAPGEF3, RASL10B, RBM48, RBM5, RBSN, RCAN1, RCBTB1, RCBTB2, RCSD1,
RENBP, RETREG1, RETREG2, REV3L, RGPD1, RGS16, RHBDD1, RHD, RHOBTB1, RHOC, RHOH, RIC1, RIMKLB, RIMS3, RIPK1, RIPOR1, RNF103, RNF213, RNF216, RNFT2, RPS4Y2, RRAGC, RRAGD, RRBP1, RSPRY1,
RTN2, RWDD2A, RYR3, S1PR1, S1PR3, SAMD9L, SARDH, SATB2, SBF2, SCN4A, SEC14L2, SEC14L3, SEL1L, SEPTIN8, SERPINE2, SERTAD1, SERTAD2, SETDB2, SFMBT2, SGPL1, SGSM1, SH2D3A, SH2D4B, SH2D5, SIGLEC8,
SIRT2, SKIL, SLC12A6, SLC16A6, SLC22A5, SLC25A42, SLC35D1, SLC35E3, SLC3A2, SLC41A1, SLC43A1, SLC48A1, SLC6A9, SLC7A11, SLC8B1, SLC9A7, SMAD1, SMAD7, SMCR8, SMIM29, SMOC2, SNRK, SNTB1, SNX13, SNX21,
SOCS1, SOCS2, SOCS4, SORBS1, SORL1, SOX4, SP4, SPATA31A7, SPEM2, SPINT1, SPINT2, SPMIP4, SPRING1, SPTBN1, SRC, SRPK2, SRRD, SRSF8, SSH2, ST3GAL5, ST8SIA4, STAG3, STAP1, STARD10, STARD3NL,
STARD5, STAT2, STC2, STK24, STK32B, STK38, STX16, STX4, SULT2B1, SUN1, SV2A, SYK, SYNE1, SYNE3, SYNGAP1, SYNJ1, SYNRG, SYTL1, TACR1, TADA2B, TAF8, TAFA5, TBC1D20, TBC1D4, TBL1X,
TBL1Y, TBX2, TCERG1L, TCF7L2, TCL1A, TCP11L2, TEF, TERF2, TESK2, TFDP2, TFIP11, TGIF1, TGIF2LX, TGOLN2, TIFA, TLE4, TLR4, TMCO4, TMEM128, TMEM130, TMEM131L, TMEM170A, TMEM18, TMEM181, TMEM245,
TMEM263, TMEM63C, TMIE, TMOD2, TMPRSS6, TNFAIP3, TNFRSF14, TOGARAM2, TOR1B, TP53I3, TP53INP1, TPM2, TPMT, TPRG1L, TPST1, TPST2, TPTEP2-CSNK1E, TRAF3IP2, TRAF6, TRANK1, TRAPPC10, TRERF1, TRIB3, TRIM22, TRIM32,
TRIM69, TSC1, TSPAN8, TSPAN9, TTC7A, TUBB2A, TUBB8B, TUG1, TYW2, TZMP1, UBE2H, URGCP, USP38, USP42, USP48, USP49, USP9Y, UTRN, UTY, UXS1, VCPIP1, VEGFA, VLDLR, VPREB1, VPREB3,
VPS13B, VPS13D, VPS39, VPS54, VPS8, WARS1, WASF2, WDFY2, WDR19, WDR26, WDR41, WIPF1, WNT9A, XKR6, XPNPEP3, YBX2, YPEL2, ZBED1, ZBTB18, ZBTB37, ZC3H11A, ZC3H6, ZC3HAV1, ZCCHC14, ZDHHC11B,
ZEB1, ZFAND4, ZFR2, ZFY, ZFYVE1, ZIM3, ZKSCAN5, ZMAT3, ZNF107, ZNF185, ZNF217, ZNF224, ZNF254, ZNF260, ZNF274, ZNF318, ZNF417, ZNF43, ZNF451, ZNF518A, ZNF548, ZNF561, ZNF585B, ZNF586, ZNF587,
ZNF595, ZNF608, ZNF618, ZNF655, ZNF75A, ZNF772, ZNF799, ZNF805, ZNF827, ZNF831, ZNF841, ZNF844, ZSCAN29

Down-regulated or lower (479):
ABCA2, ABHD4, ABR, ACCS, ACLY, ACOT7, ACSL1, ADAM28, ADCY6, ADRB2, AGO4, AGPS, AIF1, AKAP1, ALCAM, ALDH3A2, ALDH7A1, ALG3, ALG8, ANKS6, ANPEP, ANXA2, APLP2, APOBEC3B, ARHGAP32,
ARHGEF11, ARHGEF3, ARMCX2, ARPP21, ARRB2, ASAP2, ASGR2, ASPH, ATP1A4, ATP2B1, ATP8B4, ATPAF2, AURKB, BACC1, BANK1, BATF3, BCL2, BEX3, BEX4, BHLHE41, BICC1, BID, BLM, BMF, BPNT2,
BTBD6, BYSL, C11orf21, C16orf54, C1orf115, C1orf226, C1orf53, C1QBP, C8orf82, CACNB4, CADM1, CALHM2, CAMKK1, CAMSAP2, CARMIL1, CASP1, CBR1, CCDC69, CCN2, CCNA1, CCNA2, CCT7, CD96, CD99, CDCA5,
CDH2, CDK14, CDX2, CELF2, CEP78, CERK, CFH, CHD1L, CLEC11A, CLEC9A, CLIC4, CMTM3, CNKSR3, CNNM1, COCH, CORO1C, COTL1, COX4I1, CPNE8, CREB3L4, CRMP1, CRTAP, CSE1L, CSNK1A1, CTNNA1,
CTSC, CTSZ, CXXC5, CYP2U1, CYTH1, CYTIP, DCLK2, DHCR24, DLST, DNMT3B, DPT, DSC3, DSCC1, DSE, DSG2, E2F7, EEF1G, EFTUD2, EI24, EIF3G, EIF4A1, ELAPOR2, ELL2, ELOVL6, EMID1,
EML5, ENC1, ENO1, ENPP4, ERBB2, ERICH2, ESYT2, ETS2, EXO1, EXT1, EYA4, EZR, FADS2, FAHD2B, FAM111B, FAR2, FBN2, FBXL7, FBXO21, FDFT1, FES, FGF9, FKBP5, FOSL2, FOXA1,
FZD1, GABRA3, GABRA4, GAS2L3, GATA6, GCSH, GINS2, GINS3, GJD3, GLG1, GLYR1, GNAZ, GNG11, GOLM1, GPD2, GRB10, GRID1, GSC, GSPT2, GSTP1, GTF3A, GYPC, HCLS1, HDGFL3, HLX,
HMGCS1, HMOX2, HNF4G, HNRNPAB, HNRNPD, HNRNPLL, HNRNPUL2, HOMER2, HOXA10, HOXA3, HOXA4, HOXA5, HOXA7, HOXA9, HS6ST2, HSH2D, HSPA1B, HSPA4L, HSPA5, HTR1F, ID2, IDH2, IDH3A, IGSF3, IL1RN,
IL21R, IMPDH2, INPP5F, IRF8, ISG20, ITM2C, JPT2, KARS1, KHDRBS3, KIAA0930, KIF7, KIRREL1, KLHL13, KLRF2, LAMP5, LDHA, LGI2, LMNB1, LMO2, LPAR1, LPCAT1, LPIN1, LPXN, LRIG3, LRP5,
LRRFIP2, LTBP1, LY75-CD302, LYN, MACROH2A1, MAGEF1, MAP10, MAP2K1, MAP3K1, MAP3K20, MAP3K21, MAP3K5, MAPRE2, MARCKS, MBOAT2, MCM3, MCM4, MCM7, MCMBP, MDFIC, MEF2C, MEGF10, MEIS1, MELTF, MFAP3L,
MGAT5, MGAT5B, MICU3, MID2, MINPP1, MLC1, MLEC, MMP1, MMP14, MMP17, MOCS1, MRC2, MRPL3, MRTO4, MSH2, MTAP, MTDH, MTHFD1, MUSK, MYO1B, MYO1E, MYO3A, NBEA, NCAPH, NCS1,
NDUFS5, NEO1, NETO2, NFATC2, NFE2, NIBAN2, NIPAL2, NKX3-1, NLGN4X, NLRP3, NOL4L, NOTCH1, NRSN2, NUDC, NUDT12, OCA2, OR2W3, PABPC1, PABPC4L, PALLD, PAN3, PARVG, PAX9, PBX3, PCCB,
PCDH8, PCDHGA5, PCTP, PDGFRB, PDLIM5, PGM1, PHETA2, PIP5K1B, PITPNC1, PKIA, PKM, PLA2G4A, PLAAT1, PLCB2, PLEK, PLSCR4, PLXNB2, POLR1B, POMC, PPID, PPIE, PPM1G, PPP2R5C, PRDX4, PRICKLE1,
PRKCE, PROM1, PSMD2, PTGER4, PTPN12, PTPN6, PTPRB, PTPRR, PUS7, PYDC1, QKI, QPRT, RAB15, RAB31, RAB34, RAB9B, RASSF2, RCN1, RFC5, RFLNB, RILPL2, RIN3, RNF130, RNF150, RRAS2,
RRM2, RTKN2, RTL3, RTL8A, RTL8C, RUNX2, S100A11, SAMHD1, SATB1, SCD, SCIMP, SEL1L3, SEMA3A, SEMA3F, SEPSECS, SEPTIN11, SEPTIN6, SESN1, SFXN1, SGCB, SHTN1, SIGMAR1, SLC12A7, SLC16A2, SLC16A3,
SLC19A2, SLC27A2, SLC29A1, SLC2A13, SLC39A1, SLC39A14, SLC4A4, SLC7A3, SLC7A8, SLC8A3, SLC9B2, SLITRK4, SMAP1, SMARCA2, SMOC1, SNRPN, SNX10, SNX18, SNX22, SNX25, SNX7, SOAT1, SOAT2, SOX11, SPRY4,
SPTLC2, SQLE, SRGN, SRPRA, SSRP1, ST8SIA2, STAC, STEAP3, STING1, STON1, SYNJ2, TAC4, TAGLN2, TBC1D1, TBC1D14, TBC1D3G, TBC1D9, TBX18, TCF24, TCF7, TEDC2, TFAP2A, TFDP1, THAP7, TLE3,
TLR10, TMEM109, TMEM237, TMEM65, TOX4, TPBG, TPI1, TPM4, TRIB2, TRIO, TRIP13, TSPAN7, TUFM, TXNRD1, UBASH3B, UGT8, UNG, UPK3A, URAD, USP39, UXT, VAMP8, VAT1L, VCAN, VCL,
VEGFC, VPS26B, WASF3, WDR11, WDR46, WDR74, WLS, WNT10B, WWC2, YBX1, YWHAQ, ZC2HC1A, ZDHHC2, ZNF197, ZNF222, ZNF232, ZNF239, ZNF275, ZNF280D, ZNF311, ZNF320, ZNF35, ZNF488, ZNF496, ZNF501,
ZNF503, ZNF695, ZNF711, ZYX

Gene list: GSE169152 3 V 1 IBRUTINIB HUMAN
Study: GSE169152
